Organism: Homo sapiens
Source: Enrichr library LINCS L1000 Chem Pert
Set type: genes differentially expressed after treatment with a drug or compound
Resource: https://clue.io/

Up-regulated or higher (205):
ABCA5, ACKR4, ADAM11, ADAMTS7, ADCYAP1, ADGRL4, ADRA2A, ADRA2B, AK2, AKIRIN2-AS1, AKR1A1, AKR1B1, ALDOC, AMDHD2, ANGPTL2, ANKRA2, ANXA4, AP2S1, APBA1, APBB1, APMAP, APOE, AQP1, ARHGAP28, ARHGAP33,
ARHGAP35, ARHGEF3, ARID5B, ARIH1, ARL6IP1, ART1, ASAP2, ASIC2, ATP11A, ATP2B1, ATP2B3, ATP2C1, ATP5F1D, ATP6V1C1, ATXN10, AURKA, BAHCC1, BAP1, BATF, BCL7A, BCLAF1, BIRC5, BMP10, C11orf71, C6orf62,
CA12, CA14, CA4, CACNG4, CACNG5, CALM3, CALU, CAPN10, CARMIL1, CBX3, CCDC59, CCL25, CCND2, CCR9, CD4, CD44, CDC14B, CDH17, CDKN1C, CEACAM1, CEP104, CEP131, CERS4, CETN1, CFH,
CHD8, CLCN7, CLDN15, CLDN7, CLN8, COPZ2, COQ8B, CORO1A, CST8, CXCR3, CYP51A1, DGCR11, DICER1, DKK3, DNAAF2, DPM2, DSG2, DSN1, DUSP5, DYRK2, EGF, EHD2, EI24, ELF5, EMC7,
EN1, ENPP1, EPOR, ESR1, EZH2, FAIM, FAM149B1, FBXL12, FDFT1, FGF5, FOXC2, FRY, FSCN1, FZD3, G3BP1, GABRB3, GALNS, GAPDH, GGA2, GK2, GLP2R, GPR107, GZMA, HCFC2, HDAC6,
HEMK1, HIC2, HLA-DRA, HLF, HNF4G, HNRNPAB, HOMER2, HOXA1, HSPG2, HTATSF1, ICOS, IGFBP1, IGFBP2, ITPR1, IVNS1ABP, KAZN, KDM4A, KIF5C, KLHL21, LAP3, LILRB3, LMCD1, LOXL3, MAP3K7, MPC2,
MPIG6B, MTERF3, MYOZ2, NABP1, NALF1, NAXD, NFX1, NOTCH1, NOX4, NPHP4, NPTN, NRG1, OGFOD3, OGFRL1, P4HTM, PAN2, PAX8, PDIA6, PHKB, PKP3, PNP, POLR1C, PPIL2, PRAF2, PRCP,
PRKAG2, PWP1, RAB3GAP2, RAC2, RAD50, REG1CP, RHOV, RNF167, SH3BP5, SLC35A1, SLC37A4, SLC5A6, SMNDC1, SORBS3, SOWAHC, SPAG1, SUB1, SYK, TAF1A, TAF4, TCP10L3, TLCD3A, TMCO1, TMEM230, TMEM97,
TRIM13, UBE2C, UBQLN2, UGCG, UTP14A

Down-regulated or lower (90):
LPAR2, XPNPEP3, KNG1, DICER1, AURKA, EP300, MAPKBP1, PRR5, PRR16, ARFGEF1, SOX11, DKC1, TGFBR2, CD55, CENPN, PTK2, HESX1, DSP, ALDOB, ASB4, WDTC1, CYP1A1, GRK2, ZNHIT2, CD81,
STAT5B, PLCB3, ZNHIT6, ATP2A3, PIK3R4, PRB1, CBLB, DBP, ARHGAP25, ZNF787, SPATA7, CHD3, CREB1, PFKL, ZNF274, KDSR, GNG11, OGT, ASB8, GYPA, ESD, ZNF783, TSPAN3, ATP5MG, CDHR1,
ERGIC3, CCDC88A, CASKIN2, ARAP2, BLOC1S1, EZR, ATF4, DNAJC7, GATA3, SNHG20, FH, PPFIBP1, ACTL7A, TMEM94, CENPC, ATF7IP, OXCT1, SPATA6, DMAC2L, RXYLT1, AFF1, AKAP13, HADHA, CEP97, CRYBB1,
ZNHIT3, COPB2, CLN3, RFX5, CANT1, CTNNA1, DBR1, KCNH6, USP14, ELK4, ZSCAN12, ANKRD12, TMEM258, FHL1, ZNF79

Set: CPC006 HCC15 6H-narciclasine-10.0
